Organism: Homo sapiens
Source: Enrichr library LINCS L1000 Chem Pert
Set type: genes differentially expressed after treatment with a drug or compound
Resource: https://clue.io/

Up-regulated or higher (71):
RUNX3, LONP2, GALNT3, GART, PPP1R14B, PTPRF, IL16, CYP2E1, KATNA1, DDX3X, AP2B1, DYRK2, DNASE1L2, APOOL, PRG4, USP15, TG, CHRNA2, TNFRSF9, CARD8, GATA3, ATP1B1, DYNLT3, CSPP1, JPT2,
ELK4, DSP, ACOT7, ADAMTS8, CNPPD1, UBR7, RREB1, DPT, RAB11B, ACOX1, SNX11, FRS2, APOE, SND1-IT1, KAZN, AVIL, SERPINB13, NRXN2, ATXN2L, YME1L1, PRX, PAH, MYO1F, CD3E, PRL,
AKT2, NOP14-AS1, GNRHR, GATA1, WASHC3, IGHM, LIMCH1, RPA1, ENTPD4, RPAIN, GNL3L, GGT1, OGT, FOSL1, B3GALT4, GGTLC1, ASPN, TNFAIP8, JMJD7, RBKS, KRT31

Down-regulated or lower (68):
- ZNF287 (zinc finger protein 287)
- CACNB1 (calcium voltage-gated channel auxiliary subunit beta 1)
- COPZ2 (coat protein complex I subunit zeta 2)
- CTDSP1 (CTD small phosphatase 1)
- CD6 (CD6 molecule)
- BUB1 (BUB1 mitotic checkpoint serine/threonine kinase)
- HHEX (hematopoietically expressed homeobox)
- ERBIN (erbb2 interacting protein)
- ABCA5 (ATP binding cassette subfamily A member 5)
- DHRS2 (dehydrogenase/reductase 2)
- EP300 (EP300 lysine acetyltransferase)
- CCL11 (C-C motif chemokine ligand 11)
- RXYLT1 (ribitol xylosyltransferase 1)
- CLPP (caseinolytic mitochondrial matrix peptidase proteolytic subunit)
- TSKU (tsukushi, small leucine rich proteoglycan)
- FXYD5 (FXYD domain containing ion transport regulator 5)
- IFT81 (intraflagellar transport 81)
- CBFA2T2 (CBFA2/RUNX1 partner transcriptional co-repressor 2)
- ADA (adenosine deaminase)
- PODNL1 (podocan like 1)
- DLEC1 (DLEC1 cilia and flagella associated protein)
- DNAJB5 (DnaJ heat shock protein family (Hsp40) member B5)
- TOR1A (torsin family 1 member A)
- ADCY2 (adenylate cyclase 2)
- CEP135 (centrosomal protein 135)
- AGRN (agrin)
- EIF2S2 (eukaryotic translation initiation factor 2 subunit beta)
- DHDDS (dehydrodolichyl diphosphate synthase subunit)
- DKK3 (dickkopf Wnt signaling pathway inhibitor 3)
- ARPC4 (actin related protein 2/3 complex subunit 4)
- NXT1 (nuclear transport factor 2 like export factor 1)
- CCNC (cyclin C)
- HYOU1 (hypoxia up-regulated 1)
- EHMT1 (euchromatic histone lysine methyltransferase 1)
- DEPDC5 (DEP domain containing 5, GATOR1 subcomplex subunit)
- DNAL4 (dynein axonemal light chain 4)
- GYG2 (glycogenin 2)
- CIZ1 (CDKN1A interacting zinc finger protein 1)
- CPS1-IT1 (CPS1 intronic transcript 1)
- ALPL (alkaline phosphatase, biomineralization associated)
- CCL5 (C-C motif chemokine ligand 5)
- CLTA (clathrin light chain A)
- RASGRF1 (Ras protein specific guanine nucleotide releasing factor 1)
- GH1 (growth hormone 1)
- ERLIN1 (ER lipid raft associated 1)
- FCGR2C (Fc gamma receptor IIc (gene/pseudogene))
- CALCB (calcitonin related polypeptide beta)
- ADAMTS2 (ADAM metallopeptidase with thrombospondin type 1 motif 2)
- AKR1C1 (aldo-keto reductase family 1 member C1)
- CHML (CHM like Rab escort protein)
- IL17RC (interleukin 17 receptor C)
- RHOV (ras homolog family member V)
- EHD2 (EH domain containing 2)
- C6orf62 (chromosome 6 open reading frame 62)
- TRIM13 (tripartite motif containing 13)
- BLOC1S1 (biogenesis of lysosomal organelles complex 1 subunit 1)
- GYPA (glycophorin A (MNS blood group))
- PTK2B (protein tyrosine kinase 2 beta)
- CHRNB1 (cholinergic receptor nicotinic beta 1 subunit)
- REX1BD (required for excision 1-B domain containing)
- ATG3 (autophagy related 3)
- AKAP1 (A-kinase anchoring protein 1)
- COL6A1 (collagen type VI alpha 1 chain)
- AGO2 (argonaute RISC catalytic component 2)
- AURKA (aurora kinase A)
- FGFR2 (fibroblast growth factor receptor 2)
- P4HA2 (prolyl 4-hydroxylase subunit alpha 2)
- MAST2 (microtubule associated serine/threonine kinase 2)

Gene list: CPC002 HA1E 24H-embelin-10.0
